# BRD-K45746021_CC-401_PC3_24_h_10_um

Organism: Homo sapiens
Source: Harmonizome dataset LINCS L1000 CMAP Signatures of Differentially Expressed Genes for Small Molecules
Set type: small molecule perturbation
Association: gene-small molecule associations by differential expression of gene following small molecule perturbation
Measurement: gene expression by L1000 assay

Increased expression (54):
- MT1E (metallothionein 1E)
- MT1HL1 (metallothionein 1H like 1)
- KPNA2 (karyopherin subunit alpha 2)
- AMFR (autocrine motility factor receptor)
- CXCL2 (C-X-C motif chemokine ligand 2)
- KIF20A (kinesin family member 20A)
- PIEZO1 (piezo type mechanosensitive ion channel component 1 (Er blood group))
- AURKA (aurora kinase A)
- DKC1 (dyskerin pseudouridine synthase 1)
- DUSP22 (dual specificity phosphatase 22)
- RRS1 (regulator of ribosome synthesis 1)
- MFSD12 (major facilitator superfamily domain containing 12)
- MT1G (metallothionein 1G)
- CXCL3 (C-X-C motif chemokine ligand 3)
- JADE2 (jade family PHD finger 2)
- TPM1 (tropomyosin 1)
- ODC1 (ornithine decarboxylase 1)
- MT1H (metallothionein 1H)
- SLC7A1 (solute carrier family 7 member 1)
- OXTR (oxytocin receptor)
- POSTN (periostin)
- CHIC2 (cysteine rich hydrophobic domain 2)
- DNAJC6 (DnaJ heat shock protein family (Hsp40) member C6)
- ADGRA3 (adhesion G protein-coupled receptor A3)
- ADARB1 (adenosine deaminase RNA specific B1)
- WNT5B (Wnt family member 5B)
- TEX10 (testis expressed 10)
- MAGEA6 (MAGE family member A6)
- SLC7A5 (solute carrier family 7 member 5)
- 1060P11.3
- MT1F (metallothionein 1F)
- HACD1 (3-hydroxyacyl-CoA dehydratase 1)
- CCND2 (cyclin D2)
- UBE2S (ubiquitin conjugating enzyme E2 S)
- CRIM1 (cysteine rich transmembrane BMP regulator 1)
- AXL (AXL receptor tyrosine kinase)
- JMJD6 (jumonji domain containing 6, arginine demethylase and lysine hydroxylase)
- GALNT2 (polypeptide N-acetylgalactosaminyltransferase 2)
- MAGEA12 (MAGE family member A12)
- HOMER1 (homer scaffold protein 1)
- GAS6 (growth arrest specific 6)
- KRT14 (keratin 14)
- LARP1 (La ribonucleoprotein 1, translational regulator)
- FBL (fibrillarin rRNA 2'-O-methyltransferase)
- HSPA8 (heat shock protein family A (Hsp70) member 8)
- MALT1 (MALT1 paracaspase)
- ANKRD27 (ankyrin repeat domain 27)
- SATB2 (SATB homeobox 2)
- PODXL (podocalyxin like)
- HNRNPA2B1 (heterogeneous nuclear ribonucleoprotein A2/B1)
- PLK1 (polo like kinase 1)
- EFEMP1 (EGF-like fibulin extracellular matrix protein 1)
- MT1M (metallothionein 1M)
- COL9A3 (collagen type IX alpha 3 chain)

Decreased expression (122):
- CCNG2 (cyclin G2)
- DLD (dihydrolipoamide dehydrogenase)
- TRIM2 (tripartite motif containing 2)
- PCCB (propionyl-CoA carboxylase subunit beta)
- RETREG1 (reticulophagy regulator 1)
- TXNDC9 (thioredoxin domain containing 9)
- MMP11 (matrix metallopeptidase 11)
- HES1 (hes family bHLH transcription factor 1)
- GRIA2 (glutamate ionotropic receptor AMPA type subunit 2)
- ADH1B (alcohol dehydrogenase 1B (class I), beta polypeptide)
- FAM162A (family with sequence similarity 162 member A)
- TOMM70 (translocase of outer mitochondrial membrane 70)
- UCP2 (uncoupling protein 2)
- AGR2 (anterior gradient 2, protein disulphide isomerase family member)
- DPP4 (dipeptidyl peptidase 4)
- CD58 (CD58 molecule)
- ADAM28 (ADAM metallopeptidase domain 28)
- CAMK2N1 (calcium/calmodulin dependent protein kinase II inhibitor 1)
- AKR1C3 (aldo-keto reductase family 1 member C3)
- MARCKSL1 (MARCKS like 1)
- IDH1 (isocitrate dehydrogenase (NADP(+)) 1)
- EGLN3 (egl-9 family hypoxia inducible factor 3)
- MAPT (microtubule associated protein tau)
- TFAP2B (transcription factor AP-2 beta)
- AKR1C1 (aldo-keto reductase family 1 member C1)
- HILPDA (hypoxia inducible lipid droplet associated)
- AGA (aspartylglucosaminidase)
- HPGD (15-hydroxyprostaglandin dehydrogenase)
- ALDH3A1 (aldehyde dehydrogenase 3 family member A1)
- IGFBP2 (insulin like growth factor binding protein 2)
- AHR (aryl hydrocarbon receptor)
- TPP1 (tripeptidyl peptidase 1)
- VCAM1 (vascular cell adhesion molecule 1)
- MDK (midkine)
- NDRG2 (NDRG family member 2)
- PLAAT4 (phospholipase A and acyltransferase 4)
- CFI (complement factor I)
- TNFSF10 (TNF superfamily member 10)
- DUSP6 (dual specificity phosphatase 6)
- RAD51AP1 (RAD51 associated protein 1)
- COL6A1 (collagen type VI alpha 1 chain)
- LRRC17 (leucine rich repeat containing 17)
- TSPAN6 (tetraspanin 6)
- DEPP1 (DEPP autophagy regulator 1)
- LYZ (lysozyme)
- ALDH1A1 (aldehyde dehydrogenase 1 family member A1)
- S100A9 (S100 calcium binding protein A9)
- ANXA10 (annexin A10)
- LAMA3 (laminin subunit alpha 3)
- HSPA1A (heat shock protein family A (Hsp70) member 1A)
- AKR7A2 (aldo-keto reductase family 7 member A2)
- SKAP2 (src kinase associated phosphoprotein 2)
- MET (MET proto-oncogene, receptor tyrosine kinase)
- NREP (neuronal regeneration related protein)
- CSTA (cystatin A)
- EMP1 (epithelial membrane protein 1)
- GALNT7 (polypeptide N-acetylgalactosaminyltransferase 7)
- WWTR1 (WW domain containing transcription regulator 1)
- SCEL (sciellin)
- CCNE2 (cyclin E2)
- SOX11 (SRY-box transcription factor 11)
- LAMB1 (laminin subunit beta 1)
- SOX4 (SRY-box transcription factor 4)
- CRIP1 (cysteine rich protein 1)
- TNFAIP6 (TNF alpha induced protein 6)
- HMGA2 (high mobility group AT-hook 2)
- TOP2A (DNA topoisomerase II alpha)
- MAGED1 (MAGE family member D1)
- TRIM22 (tripartite motif containing 22)
- SEL1L3 (SEL1L family member 3)
- ATP6V1A (ATPase H+ transporting V1 subunit A)
- CYB5A (cytochrome b5 type A)
- SMPDL3A (sphingomyelin phosphodiesterase acid like 3A)
- DUSP4 (dual specificity phosphatase 4)
- TRD (T cell receptor delta locus)
- H4C3 (H4 clustered histone 3)
- WNT5A (Wnt family member 5A)
- NRCAM (neuronal cell adhesion molecule)
- PLIN2 (perilipin 2)
- ZNF274 (zinc finger protein 274)
- MME (membrane metalloendopeptidase)
- DTL (denticleless E3 ubiquitin protein ligase adapter)
- SLC2A10 (solute carrier family 2 member 10)
- ABCA8 (ATP binding cassette subfamily A member 8)
- ADM (adrenomedullin)
- RNASE4 (ribonuclease A family member 4)
- CFH (complement factor H)
- UBE2A (ubiquitin conjugating enzyme E2 A)
- S100P (S100 calcium binding protein P)
- MMP14 (matrix metallopeptidase 14)
- CDK1 (cyclin dependent kinase 1)
- ANK3 (ankyrin 3)
- TCN1 (transcobalamin 1)
- C1QTNF3 (C1q and TNF related 3)
- CDKN2C (cyclin dependent kinase inhibitor 2C)
- ENPP4 (ectonucleotide pyrophosphatase/phosphodiesterase 4)
- THBD (thrombomodulin)
- HBP1 (HMG-box transcription factor 1)
- PCLAF (PCNA clamp associated factor)
- ECM2 (extracellular matrix protein 2)
- GSPT2 (G1 to S phase transition 2)
- GATM (glycine amidinotransferase)
- ETV1 (ETS variant transcription factor 1)
- APOBEC3G (apolipoprotein B mRNA editing enzyme catalytic subunit 3G)
- PAPSS2 (3'-phosphoadenosine 5'-phosphosulfate synthase 2)
- AKR1B10 (aldo-keto reductase family 1 member B10)
- LAMA4 (laminin subunit alpha 4)
- CD24 (CD24 molecule)
- RRM2 (ribonucleotide reductase regulatory subunit M2)
- TPD52L1 (TPD52 like 1)
- PRKAR2B (protein kinase cAMP-dependent type II regulatory subunit beta)
- FIS1 (fission, mitochondrial 1)
- HBB (hemoglobin subunit beta)
- GNG11 (G protein subunit gamma 11)
- CLEC2B (C-type lectin domain family 2 member B)
- AKR1C2 (aldo-keto reductase family 1 member C2)
- UBE2C (ubiquitin conjugating enzyme E2 C)
- COL3A1 (collagen type III alpha 1 chain)
- TMEM45A (transmembrane protein 45A)
- ALDH3A2 (aldehyde dehydrogenase 3 family member A2)
- S100A8 (S100 calcium binding protein A8)
- ALDOC (aldolase, fructose-bisphosphate C)
